carbarsone
Homo sapiens, DSigDB

Evidence: expression signature from Connectivity Map microarrays

Up in MCF7 cells (1):
- FAM30A (family with sequence similarity 30 member A)

Down in PC3 cells (1):
- APP (amyloid beta precursor protein)
